Liver RNA M28 Module (Skyblue) PMID26900923
Homo sapiens, Enrichr library HDSigDB Human 2021

Study: PMID:26900923
Set type: gene signatures collected for Huntington's disease research
Resource: https://www.hdinhd.org/

Genes (439):
COL6A1, NGF, MATN2, ADAMTS15, CACNA2D1, NR1H5P, AIF1L, TCF21, SYT9, DES, HLX, ITGB8, PRMT2, SNHG18, LPAR4, ABCC9, TRIB2, DZIP1L, AUTS2, CACNA1A, LTBP1, ABI3BP, DISP2, PBXIP1, DAGLA,
ELAPOR1, PRKAR2B, ANXA5, IL17RD, ADCY3, SOBP, DCBLD2, CBX6, GDF2, VIM, DPEP1, ASTN2, NCK2, FKBP10, BEX3, SCUBE1, SEPTIN4, SVEP1, LYNX1-SLURP2, P3H4, LGI2, SEMA3D, NRXN1, BAMBI, ZNF423,
EPHA7, TNC, THBS1, FBLN2, PRAG1, GPSM1, ANGPTL2, IRAG1, HAND2, RELN, GABRQ, GRIA4, RERG, GPX8, ADAMTS9, PLAGL1, GLIS3, COL4A5, RIPOR3, ADCYAP1R1, NAALAD2, PDLIM2, COL1A1, EPHA3, EPS8,
KLHL13, MXRA8, COL6A2, TGFB1I1, ADCY5, ZNF521, DCN, ADAM15, MYL12A, OBSL1, PTGFRN, GGT5, SLCO3A1, EMP2, MARK1, ITGA8, CD63, CX3CL1, CTSK, IL34, CLIP2, FAM180A, FXYD6P3, SMTN, DPT,
RHOJ, DAAM2, EREG, MXRA7, TMSB10, ST3GAL2, CSNK1E, CCDC3, CDC42EP3, CCBE1, EHD2, BGN, ADAMTS5, BMP4, GRHL3, ANGPTL6, PTPN13, MYL12B, GJC2, SLC2A10, ATP1B2, AK1, SMOC2, RCN3, SLC25A36,
PIK3IP1, TRIL, TRIM16, COL5A2, MEGF6, TULP3, CNN2, PDGFB, DDR1, C1QTNF2, CD200, ARVCF, COL3A1, TGFB3, CCDC102A, SNAI1, DACT3, GJC1, NGFR, INTS6L, LOXL1, LYNX1, RNF122, CYP1B1, FKBP9,
PDGFRA, SCD, GUCY1B1, MYL9, PRKG1, CAVIN3, HEYL, NDN, SLC25A4, ECM1, PKIA, LRRC49, ESM1, RTN4RL2, CREB3L1, THSD7A, ZMYND15, FOXF1, ART4, CD34, TRIM16L, MAMDC2, VSTM4, ART3, RO60,
ZDHHC1, PALM, LHX2, MAMLD1, PHLDB1, ABLIM2, THBS2, MGAT3, TGFB2, DYNC2LI1, FREM1, USP11, DCDC2, OLFML3, AFAP1L2, FXYD6, EFEMP2, MS4A4A, GABRA3, LAMA2, PCDH18, CCDC68, ADGRL1, LPAR1, FBLN5,
MFAP4, KCNJ5, THBS3, SELENOM, S100A11, ENC1, GPC6, DLG4, COL6A3, KCNIP3, ADAMTS2, P3H3, TUBA1B, ADAMTS10, TGFBI, POSTN, WFDC1, SYDE1, CASP12, LUM, DBN1, CCN2, ZCCHC3, OGN, PTK7,
ALCAM, MMP2, TCAF1, FHL1, TUBA1A, MLPH, ANXA2P2, MMP23B, RTL6, KCNJ2, PCDHB4, TNXB, CLIP3, PFKP, HHIP, COL4A6, KDELR3, EPB41L1, CAPN6, GPX3, ANGPTL7, IGFBP3, B4GALT2, AFAP1, ROBO2,
TSPAN3, PLEKHG2, CACHD1, SPARCL1, APH1B, PLEKHH2, COL16A1, GSG1L, CYSLTR1, ADCY2, SPARC, PCDH7, TNFRSF21, ADAMTSL2, TAGLN2, FBLN7, CUEDC1, ELN, ANXA1, CADM3, PLSCR4, MAPK8IP1, EMP1, RHOB, ADAMTS13,
CIB3, ANO1, ADRA2B, PAPLN, MRC2, CRTAP, TMEM231, CRISPLD2, TMEM119, MFGE8, CSDC2, ATP8B2, GSN, SPRY1, TPTEP2-CSNK1E, AFF3, SEMA6C, VGLL3, S100A6, WNT4, RHOC, PLXDC2, PKNOX2, RRAGD, TMEM178A,
ADORA2A, CAVIN1, PLOD2, FRZB, KLHL29, MS4A4E, PRELP, CALHM5, ANXA2, GRIA3, CYGB, TNXA, SRC, STK39, DTX3, PAMR1, PROM2, PDP1, GRK3, TIMP2, PMEPA1, DKK3, FGD1, UNC5B, ITGA11,
PPIC, PRSS23, HTRA1, SDK2, SLC24A3, GLI3, ITM2A, EPHB3, ANGPT1, SFXN3, EVC2, CPZ, CDK14, ITGBL1, KLHL23, PAM, COL14A1, GFPT2, C1QTNF7, BMP5, EYA4, NTN1, KIRREL1, CX3CR1, PRRG3,
MMP17, PDGFRB, TNFRSF11B, GDF10, MYADM, PDGFD, APBB1, MYLK3, WTIP, FRMD6, EDNRA, MCUB, FHL2, SOX4, TENM4, IGSF10, SOD3, ZNF462, PTPRT, CSRP1, EFEMP1, FAM171B, RBMS3, PTH1R, GUCY1A1,
CNTLN, IGFBP7, SRPX2, LAMB1, ARMCX2, COL1A2, PHLDA3, IGF1R, LHFPL6, SPSB1, NCS1, SPRY2, ZFP37, SYTL2, NUMBL, ECM2, EML1, COLEC11, GPR153, GDF6, PARD6G, COL8A1, LOXL2, PCOLCE, EPDR1,
CPXM1, GPAT2, SUSD2, ADM, SERPINH1, PYGM, ANTXR1, CLSTN1, FSTL1, CACNB3, RTN1, EVC, DENND2A, ADAMTSL4, SGCE, LAMC1, TAGLN, CERCAM, ISLR, TBX20, REM1, GNB5, COL5A1, LEPR, SLC6A7,
KCTD17, CIT, PODN, LYVE1, ZFPM2, ADAMTS14, PDE1A, ADAMTSL3, FLNA, VSIG10, TEAD2, PKD2, LTBP3, PTPRS
